Experiment: STAT1 DEFICIENT MOUSE GSE48970 CREEDSID GENE 1521 DOWN
Species: Mus musculus (genes given as human orthologs)
Database: ChEA3 benchmark signatures
Content: genes that go down after a single transcription factor is knocked out, knocked down or overexpressed (GEO study)

Genes (171):
DTX1, RNASE13, SCN10A, TMEM91, HOXA4, FATE1, SNORD82, BAG3, COL8A1, IL20RA, NMB, PARVB, ACTA2, TRIM63, UNCX, PCDH20, SLC24A5, TMEFF2, SNORD35A, MSI1, GSTP1, IGFBP7, SLC38A4, FAM78B, TMEM212,
GARIN4, GPR150, MMP9, LRRN2, PTGFRN, ARHGEF18, GALNT13, TTYH2, PP2D1, PTDSS2, AIG1, SNORD68, KCNQ4, SNORD73B, CTSK, COL23A1, MIR409, CIMAP1D, PLPPR1, CDHR1, FKBP9, COL28A1, CLUH, VAX1, CPNE8,
SIX5, SP9, LOX, GJA1, SNORA41, SEMA4B, MS4A10, MIR375, TMPRSS13, DLX2, TGM1, PRPS1L1, MAL2, DVL2, ITGAX, ARHGAP40, PCOLCE, BFSP1, CRELD1, LTB, DHCR24, NEO1, EFNB3, CLDN17, PDE2A,
CLDN5, YDJC, SNORD53, ADAMTS5, REEP6, GDF3, TSSK3, PIANP, MAP2K6, MIR497, STEAP3, PHGDH, NOP16, IFNA13, PABPN1L, RNF212, POU2AF1, THEM6, DKK3, SDC1, CLN6, HJV, MMP14, CBLN4, CSPG4,
GPS2, PAM16, MMRN2, MIR26B, SNORD34, CRTAC1, TUFT1, FAM43B, SNORD118, PDGFRA, KY, DRC1, SEMA6D, SDC2, IGKC, LCE3B, FN1, MAPK4, MIR370, TMOD1, PLET1, PTGS1, SPARC, PCBP3, VOPP1,
FNDC5, HMGA1, FOXL2, COL18A1, BEND3, LURAP1, COXFA4L2, FADS2, STS, ADGRE5, SHISA9, NDST1, SNORD49B, ADCYAP1, SNORD33, TM4SF1, PCDHB18P, SNRPC, TTC9, SERINC2, TESC, GRIK5, EGFL7, RBPMS, KLC2,
KCNG2, TMEM107, HSPB7, SCD5, SNORD32A, KMT5C, UPP1, SLC9A5, CRYGB, RHOJ, SNORD35B, LINGO4, CYP11A1, LGSN, SPMIP10, SYNDIG1L, FAM222A, ZBTB8B, SHANK1, TMEM198, CPA1
